# Imiquimod (hydrochloride)_LOX-IMVI

Organism: Homo sapiens
Source: Harmonizome dataset Tahoe Therapeutics Tahoe 100M Perturbation Atlas
Set type: drug perturbation
Association: gene-drug perturbation associations by differential expression of gene following drug perturbation
Measurement: gene expression by RNA-seq

Imiquimod (hydrochloride) perturbation in LOX-IMVI cell line (Tahoe Therapeutics)

Increased expression (100):
- FLNA (filamin A)
- HSPA8 (heat shock protein family A (Hsp70) member 8)
- EFNA5 (ephrin A5)
- KLF7 (KLF transcription factor 7)
- RPL3 (ribosomal protein L3)
- FRMD6 (FERM domain containing 6)
- SAMD4A (sterile alpha motif domain containing 4A)
- MYH9 (myosin heavy chain 9)
- EEF2 (eukaryotic translation elongation factor 2)
- ADAM19 (ADAM metallopeptidase domain 19)
- ERRFI1 (ERBB receptor feedback inhibitor 1)
- HIVEP2 (HIVEP zinc finger 2)
- VCL (vinculin)
- KDM3A (lysine demethylase 3A)
- AHNAK (AHNAK nucleoprotein)
- TEAD1 (TEA domain transcription factor 1)
- CALD1 (caldesmon 1)
- DDAH1 (dimethylarginine dimethylaminohydrolase 1)
- EEF1A1 (eukaryotic translation elongation factor 1 alpha 1)
- ETS1 (ETS proto-oncogene 1, transcription factor)
- EXT1 (exostosin glycosyltransferase 1)
- PLOD2 (procollagen-lysine,2-oxoglutarate 5-dioxygenase 2)
- OGT (O-linked N-acetylglucosamine (GlcNAc) transferase)
- PRKCE (protein kinase C epsilon)
- RPL4 (ribosomal protein L4)
- NCKAP1 (NCK associated protein 1)
- MAML2 (mastermind like transcriptional coactivator 2)
- DYNC1H1 (dynein cytoplasmic 1 heavy chain 1)
- CFAP251 (cilia and flagella associated protein 251)
- NPC1 (NPC intracellular cholesterol transporter 1)
- MARCHF4 (membrane associated ring-CH-type finger 4)
- NUP58 (nucleoporin 58)
- DTNA (dystrobrevin alpha)
- CORO1C (coronin 1C)
- ELL2 (elongation factor for RNA polymerase II 2)
- DHFR (dihydrofolate reductase)
- PLEC (plectin)
- PICALM (phosphatidylinositol binding clathrin assembly protein)
- BCAR3 (BCAR3 adaptor protein, NSP family member)
- ENKUR (enkurin, TRPC channel interacting protein)
- SERINC1 (serine incorporator 1)
- SRRM2 (serine/arginine repetitive matrix 2)
- SPRED1 (sprouty related EVH1 domain containing 1)
- NEDD4L (NEDD4 like E3 ubiquitin protein ligase)
- ANO6 (anoctamin 6)
- CASC3 (CASC3 exon junction complex subunit)
- OSMR (oncostatin M receptor)
- BDNF (brain derived neurotrophic factor)
- RUNX1 (RUNX family transcription factor 1)
- NFKBIZ (NFKB inhibitor zeta)
- APP (amyloid beta precursor protein)
- TPM3 (tropomyosin 3)
- PALM2AKAP2 (PALM2 and AKAP2 fusion)
- EIF4A2 (eukaryotic translation initiation factor 4A2)
- PRRC2A (proline rich coiled-coil 2A)
- PPP1R15A (protein phosphatase 1 regulatory subunit 15A)
- MARCHF6 (membrane associated ring-CH-type finger 6)
- ALPK2 (alpha kinase 2)
- EIF4B (eukaryotic translation initiation factor 4B)
- ECT2 (epithelial cell transforming 2)
- ATP13A3 (ATPase 13A3)
- SNRNP200 (small nuclear ribonucleoprotein U5 subunit 200)
- PPP3CA (protein phosphatase 3 catalytic subunit alpha)
- EPG5 (ectopic P-granules 5 autophagy tethering factor)
- ST3GAL6 (ST3 beta-galactoside alpha-2,3-sialyltransferase 6)
- FNIP1 (folliculin interacting protein 1)
- PRELID2 (PRELI domain containing 2)
- PAX3 (paired box 3)
- IL6ST (interleukin 6 cytokine family signal transducer)
- ARFGEF3 (ARFGEF family member 3)
- AFDN (afadin, adherens junction formation factor)
- HAPSTR1 (HUWE1 associated protein modifying stress responses)
- GNAI3 (G protein subunit alpha i3)
- LOXL2 (lysyl oxidase like 2)
- CD109 (CD109 molecule)
- DGKD (diacylglycerol kinase delta)
- RBM33 (RNA binding motif protein 33)
- ACTR3 (actin related protein 3)
- ZFC3H1 (zinc finger C3H1-type containing)
- PRRC2B (proline rich coiled-coil 2B)
- KYNU (kynureninase)
- UBR5 (ubiquitin protein ligase E3 component n-recognin 5)
- ATL2 (atlastin GTPase 2)
- CLIC4 (CLIC family member 4)
- RALGAPB (Ral GTPase activating protein non-catalytic subunit beta)
- DENR (density regulated re-initiation and release factor)
- RAD21 (RAD21 cohesin complex component)
- CLTC (clathrin heavy chain)
- CAPRIN1 (cell cycle associated protein 1)
- MICAL2 (microtubule associated monooxygenase, calponin and LIM domain containing 2)
- BTAF1 (B-TFIID TATA-box binding protein associated factor 1)
- PARVA (parvin alpha)
- UBAP2L (ubiquitin associated protein 2 like)
- SP3 (Sp3 transcription factor)
- MYSM1 (Myb like, SWIRM and MPN domains 1)
- ELOVL5 (ELOVL fatty acid elongase 5)
- RARB (retinoic acid receptor beta)
- WDR26 (WD repeat domain 26)
- NRP2 (neuropilin 2)
- CRIM1 (cysteine rich transmembrane BMP regulator 1)

Decreased expression (100):
- GAPDH (glyceraldehyde-3-phosphate dehydrogenase)
- VIM (vimentin)
- RPS6 (ribosomal protein S6)
- TMSB10 (thymosin beta 10)
- PABPC1 (poly(A) binding protein cytoplasmic 1)
- PTMA (prothymosin alpha)
- FTL (ferritin light chain)
- RPL35A (ribosomal protein L35a)
- ACTG1 (actin gamma 1)
- TPT1 (tumor protein, translationally-controlled 1)
- RPLP1 (ribosomal protein lateral stalk subunit P1)
- RPL23 (ribosomal protein L23)
- HSP90B1 (heat shock protein 90 beta family member 1)
- MT2A (metallothionein 2A)
- RPS8 (ribosomal protein S8)
- RPS19 (ribosomal protein S19)
- NAP1L1 (nucleosome assembly protein 1 like 1)
- RPLP2 (ribosomal protein lateral stalk subunit P2)
- RPS12 (ribosomal protein S12)
- SERPINE1 (serpin family E member 1)
- HSP90AA1 (heat shock protein 90 alpha family class A member 1)
- RPL37A (ribosomal protein L37a)
- RPL12 (ribosomal protein L12)
- RPS3 (ribosomal protein S3)
- PLEKHA5 (pleckstrin homology domain containing A5)
- RPL5 (ribosomal protein L5)
- AKAP12 (A-kinase anchoring protein 12)
- EGR1 (early growth response 1)
- RPS25 (ribosomal protein S25)
- RPS13 (ribosomal protein S13)
- RPL19 (ribosomal protein L19)
- RPLP0 (ribosomal protein lateral stalk subunit P0)
- RPL36 (ribosomal protein L36)
- LSAMP (limbic system associated membrane protein)
- CALM1 (calmodulin 1)
- NDRG1 (N-myc downstream regulated 1)
- EIF1 (eukaryotic translation initiation factor 1)
- RPS23 (ribosomal protein S23)
- RPL34 (ribosomal protein L34)
- RPL31 (ribosomal protein L31)
- RPS17 (ribosomal protein S17)
- YBX3 (Y-box binding protein 3)
- RPL35 (ribosomal protein L35)
- RPL8 (ribosomal protein L8)
- RPL17-C18orf32 (RPL17-C18orf32 readthrough)
- RPS14 (ribosomal protein S14)
- RPL26 (ribosomal protein L26)
- RPS20 (ribosomal protein S20)
- RPL28 (ribosomal protein L28)
- SLC8A1 (solute carrier family 8 member A1)
- GNAS (GNAS complex locus)
- P4HB (prolyl 4-hydroxylase subunit beta)
- LIMS1 (LIM zinc finger domain containing 1)
- RPS29 (ribosomal protein S29)
- RPL32 (ribosomal protein L32)
- RPS27A (ribosomal protein S27a)
- RPS21 (ribosomal protein S21)
- PFN1 (profilin 1)
- HMGA1 (high mobility group AT-hook 1)
- RPL36A (ribosomal protein L36a)
- RPS24 (ribosomal protein S24)
- LOC102724023 (glutamine amidotransferase class 1 domain containing 3B)
- WSB1 (WD repeat and SOCS box containing 1)
- RPS16 (ribosomal protein S16)
- RPL9 (ribosomal protein L9)
- LDHA (lactate dehydrogenase A)
- UGCG (UDP-glucose ceramide glucosyltransferase)
- PHACTR1 (phosphatase and actin regulator 1)
- RPL11 (ribosomal protein L11)
- SEPTIN7 (septin 7)
- ABL2 (ABL proto-oncogene 2, non-receptor tyrosine kinase)
- GPC6 (glypican 6)
- NALF1 (NALCN channel auxiliary factor 1)
- KPNB1 (karyopherin subunit beta 1)
- B2M (beta-2-microglobulin)
- RPS27 (ribosomal protein S27)
- PTK2 (protein tyrosine kinase 2)
- TXNIP (thioredoxin interacting protein)
- ASTN2 (astrotactin 2)
- HSPA5 (heat shock protein family A (Hsp70) member 5)
- MARCKS (myristoylated alanine rich protein kinase C substrate)
- ENO1 (enolase 1)
- RPL38 (ribosomal protein L38)
- PRRC2C (proline rich coiled-coil 2C)
- NUCKS1 (nuclear casein kinase and cyclin dependent kinase substrate 1)
- GOLGA4 (golgin A4)
- CSTB (cystatin B)
- RPL7A (ribosomal protein L7a)
- ALCAM (activated leukocyte cell adhesion molecule)
- UQCRB (ubiquinol-cytochrome c reductase binding protein)
- ANXA2 (annexin A2)
- BTG1 (BTG anti-proliferation factor 1)
- RPS10 (ribosomal protein S10)
- RPS11 (ribosomal protein S11)
- RPL27A (ribosomal protein L27a)
- KTN1 (kinectin 1)
- RPL37 (ribosomal protein L37)
- HSPD1 (heat shock protein family D (Hsp60) member 1)
- LUC7L3 (LUC7 like 3 pre-mRNA splicing factor)
- EIF4A1 (eukaryotic translation initiation factor 4A1)
